Organism: Homo sapiens
Source: Enrichr library LINCS L1000 Chem Pert
Set type: genes differentially expressed after treatment with a drug or compound
Resource: https://clue.io/

Up-regulated or higher (18):
SPRED2, HIF1A, POLR1HASP, PSME1, C6orf15, EXT1, SMAD3, ZP2, MYO10, ITGBL1, PRUNE1, ZNRF4, TP53BP2, ZNF93, ZPBP, VPS26C, ZNF84, AMACR

Down-regulated or lower (44):
ABCD3, ABHD2, ADAMTS8, AFF1, ANXA11, APMAP, ASB4, ATP2B2, ATP9A, BDH2, BMAL1, CACNA1I, CCHCR1, CDC14B, CNOT3, CNOT8, DHRS2, DPY19L1, DPYSL4, ENPP1, FGA, H2AC11, HAGH, HLA-DRA, HPCAL4,
ITCH, KYAT3, LHCGR, LOC100508797, METRN, MIIP, MRPS16, NPM1, OPLAH, PSMC6, RAI14, TADA3, TICAM1, TMEM230, TMEM267, ZNF329, ZSCAN18, ZSCAN5A, ZSWIM1

Gene list: CPC014 PHH 24H-gr-207-10.0
